Gene set: Diclofenac-3.5 mg/kg in Corn Oil-Rat-Kidney-1d
Species: Rattus norvegicus
Database: Enrichr library DrugMatrix
Set type: genes differentially expressed in rat or human cells and tissues after a compound
Resource: https://ntp.niehs.nih.gov/drugmatrix/

Up-regulated or higher (337):
Abhd14b, Acaa1b, Acaa2, Acadvl, Acp2, Acsl1, Acsl3, Acsl4, Acyp1, Adi1, Agxt2, Aif1, Ak3, Akap4, Akr1a1, Akr7a3, Amacr, Ankrd13c, Anxa1, Ap2m1, Apcs, Aqp7, Araf, Arf4, Arf5,
Arid2, Atp5f1d, Atp5mc2, Atp5pb, Atp5po, Atp6v1f, Baat, Baz1b, Bckdhb, Bpnt1, Bsg, Btf3, C1qbp, Calm2, Calm3, Calml4, Casr, Cavin3, Ccdc12, Ccdc17, Ccl6, Cd63, Cd74, Cdc42, Cdk20,
Cdk5, Cdkn2c, Cdo1, Cdv3l1, Cebpd, Cela1, Ces1c, Cfl1, Chst10, Cib1, Clcn1, Cltrn, Clybl, Col4a1, Cops9, Cox14, Cox5a, Cp, Cpd, Crym, Csad, Ctsd, Cx3cl1, Cxxc5, Cyb5a,
Cyb5b, Cycs, Cyp2c11, Cyp4a8, Dao, Dcxr, Ddc, Ddit4l, Decr1, Depp1, Diaph1, Dio1, Dlat, Dnajc15, Dram2, Dus1l, Dusp7, Dynll1, Eef2, Eif2b4, Eif4a1, Eln, Ephx1, Ephx2, Eps8,
Erp29, Ethe1, Fam149b1, Fcf1, Fcgrt, Fkbp1a, Fmo1, Fn3k, Fuom, Fxyd2, Gadd45a, Gadd45gip1, Gamt, Gc, Gchfr, Gclm, Gdi2, Gem, Glmp, Glyatl2, Gnb1, Gng13, Gnmt, Golga7, Gprc5c,
Grpel1, Gsr, Gss, Gstm1, Gsta3, Gstp1, Gstt3, Guk1, Haao, Hadh, Hand1, Hao2, Hddc3, Herpud1, HIST1H4B, Hnmt, Hoga1, Hpn, Hprt1, Hspe1, Iah1, Ibsp, Icam1, Id3, Idh3g, Idi1,
Igfbp3, Inmt, Isyna1, Ivns1abp, Khk, Kifc1, Klc4, Klf9, Klk1b3, Kti12, Lage3, Lamp2, Lamtor1, LOC100912041, LOC103690178, LOC302085, Lrp2, Lrpap1, Lsm5, Lypla2, Maf, Mdh2, Med25, Mif, Mlycd,
Mpc1, Mpst, Mrfap1, Mrpl15, Mrpl43, Mrps24, Mrps25, Mrps30, Mrps5, Mterf4, Nat8f3, Ndufa3, Ndufa5, Ndufb10, Ndufb11, Ndufb5, Ndufb8, Ndufv2, Nedd8, Ninj1, Nipsnap1, Nme2, Npc2, Npm1, Nr1h4,
Nubp1, Nudt16l1, Nxt1, Odc1, P4hb, Pabir1, Palm2akap2, Papss1, Paxx, Pck1, Pcmtd2, Pdgfrb, Pdzk1ip1, Pebp1, Pecr, Per1, Pfdn1, Pgcka1, Pgk1, Pitpnb, Pkd2, Pllp, Plpp6, Pnrc1, Polr1h,
Polr2i, Ppargc1a, Ppp1ca, Ppp1cc, Prdx1, Prdx2, Prdx4, Prlr, Prodh2, Prpsap2, Prss8, Psma1, Psma4, Psma6, Psmc2, Psmc4, Psmd6, Psme1, Pttg1ip, Pum2, Pxmp4, Rab11a, Rack1, Rai14, Rapgef5,
Rbp1, Rexo2, RGD1561181, RGD1564906, Rheb, Rhoc, Rnasek, Rnf128, Rnf5, Rnls, Rpl10a, Rpl39, Rps10, Rps15, Rps6, Rpsa, Rraga, Sar1b, Sc5d, Scnm1, Sctr, Sert1, Sft2d1, Shmt2, Slc17a5,
Slc22a1, Slc22a12, Slc22a2, Slc25a10, Slc25a4, Slc25a45, Slc27a2, Slc29a3, Slc3a1, Slc7a9, Smad5, Smc3, Smim8, Snw1, Sod1, Sparc, Spp2, Ssna1, Ssr2, Stmn1, Sub1, Taf4, Tagln, Tagln2, Taldo1,
Tbca, Tceal8, Tcp1, Tent4b, Tfg, Thap4, Timm23, Timm8a1, Tmbim6, Tmem14c, Tmem256, Tmem50a, Tnfsf12, Tpd52l2, Tpm2, Tpm4, Tpt1, Trir, Tsc22d1, Tsc22d4, Tst, Ttc1, Tuba1b, Txn1, Txnip,
Tyrobp, Ube2b, Ubl4a, Ugdh, Urod, Usp21, Usp5, Vapb, Vps25, Vps29, Zeb1

Down-regulated or lower (263):
Aadat, Acadl, Acadm, Acat1, Acss2, Acy1, Adora3, Afg3l2, Ahcy, Alas2, Aldh6a1, Amfr, Ammecr1l, Anapc11, Anapc5, Anpep, Atp1b1, Atp5f1a, Atp5f1c, Atp5mc3, Atp5mf, Atp6ap2, Atp6v0b, Atp6v0e2, Bckdk,
Bex3, Bkgd, Bnip3l, Bri3, Brk1, Bzw1, C10h5orf15, C13h1orf116, C17h6orf62-ps1, C18h18orf32, C5h1orf210, Calb1, Canx, Ccng1, Ccni, Cct2, Cdc50a, Cdh1, Chchd3, Chpt1, Ciao2a, Cisd1, Clcnka, Clp1, Clta,
Cltc, Cmpk1, Cndp1, Coa5, Col4a5, Cops6, Cox7b, Cpeb4, Crat, Cryz, Cs, Cstb, Ctsh, Cul3, Cyp2e1, Dapk1, Defb1, Degs1, Dlg1, Dnttip2, Dpp4, Dpp7, Dstn, Dusp3, Echdc2,
Eci3, Eef1b2, Eef1g, Egf, Eif2s2, Eif4g2, Eif5, Emc10, Emc3, Epcam, Esd, Etfb, Etnk1, Ets2, Ewsr1, Fahd2a, Fam120a, Fam20c, Fam98a, Fbxo22, Fbxw5, Fibp, Fth1, Galnt11, Gatad1,
Gatm, Gbe1, Gclc, Get4, Ggh, Gk, Glul, Golga5, Gpx3, Gsta2, Hadhb, Hbs1l, Hdac6, Hmgb1, Hmgn1, Hnrnpk, Hnrnpm, Hspa8, Id2, Igfbp5, Immt, Inhbe, Itgb1, Itm2c, Jade1,
Kdelr1, Pnp, Krcc1, Lamb1, Lamtor3, Ldha, Ldhb, Lmbrd1, LOC690109, Lsm14a, Lypla1, Lyz2, Mgat4b, Mgst1, Mrpl28, Mrps23, Mrps35, Msl2, Msrb1, Mtch2, Mtmr6, Mtx2, Myh9, Nap1l4, Napg,
Naxe, Ncbp1, Ndfip1, Ndufb7, Ndufs6, Nisch, Nit1, Nlgn2, Nnt, Nop10, Nptn, Nsa2, Nudt4, Os9, Osgin1, Pah, Park7, Pcbp1, Pdcd6, Pdcd6ip, Pgap6, Plbd2, Pld2, Plekhb2, Ppp1cb,
Ppp1r36, Prph, Psenen, Psmb4, Psmd2, Ptcd3, Pts, Pyroxd2, Rab5if, Ran, Rbbp7, Rbm8a, Ren, Rere, Retsat, RGD1565889, Rhcg, Rida, Rpl23, Rpl29, Rpl32, Rpl35a, Rpl6, Rps11, Rps17,
Rps3a, Rps7-ps20, Rps8, RT1-Da, Rtcb, Samm50, Sdcbp, Sdhb, Sdhd, Sec24b, Selenop, Septin4, Serp1, Sesn1, Skap2, Slc22a18, Slc25a36, Slc30a9, Slc38a2, Slc6a8, Slco1a8, Snx2, Son, Sorbs1, Sostdc1,
Sptbn1, Srsf5, Sult1c2a, Sumo3, Sypl1, Tff3, Tgoln2, Tln1, Tm9sf2, Tmed10, Tmed2, Tmed7, Tns1, Tollip, Tomm20, Tsen34, Ubl3, Ugp2, UGT1A6, Umod, Upb1, Uqcrh, Use1, Uso1, Vdac2,
Vdac3, Wbp2, Wdr13, Wdr83os, Wsb2, Xylb, Ybx1, Ybx3, Zfand6, Zfp36l1, Zfp36l2, Zfp638, Zfyve21
